# CPC015 A375 6H-irbesartan-10.0

Organism: Homo sapiens
Source: Enrichr library LINCS L1000 Chem Pert
Set type: genes differentially expressed after treatment with a drug or compound
Resource: https://clue.io/

Up-regulated or higher (45):
- LIMCH1 (LIM and calponin homology domains 1)
- SLC25A4 (solute carrier family 25 member 4)
- PGAM1 (phosphoglycerate mutase 1)
- ALPK1 (alpha kinase 1)
- CXCR4 (C-X-C motif chemokine receptor 4)
- PRY (PTPN13 like Y-linked)
- ALDH3A2 (aldehyde dehydrogenase 3 family member A2)
- ADCY9 (adenylate cyclase 9)
- PRRC2C (proline rich coiled-coil 2C)
- IGHM (immunoglobulin heavy constant mu)
- TIMM9 (translocase of inner mitochondrial membrane 9)
- TCP10L3 (t-complex 10 like 3 (pseudogene))
- TANK (TRAF family member associated NFKB activator)
- FAM234B (family with sequence similarity 234 member B)
- ERG (ETS transcription factor ERG)
- APOOL (apolipoprotein O like)
- L1CAM (L1 cell adhesion molecule)
- GMFB (glia maturation factor beta)
- KAT7 (lysine acetyltransferase 7)
- NR4A3 (nuclear receptor subfamily 4 group A member 3)
- GFUS (GDP-L-fucose synthase)
- CCKBR (cholecystokinin B receptor)
- KHDRBS3 (KH RNA binding domain containing, signal transduction associated 3)
- NOX4 (NADPH oxidase 4)
- TAFAZZIN (tafazzin, phospholipid-lysophospholipid transacylase)
- ELK4 (ETS transcription factor ELK4)
- PPP1CA (protein phosphatase 1 catalytic subunit alpha)
- NR0B1 (nuclear receptor subfamily 0 group B member 1)
- ITPKA (inositol-trisphosphate 3-kinase A)
- DOCK6 (dedicator of cytokinesis 6)
- FBXO9 (F-box protein 9)
- CYP2A7P1 (cytochrome P450 family 2 subfamily A member 7 pseudogene 1)
- ABCC8 (ATP binding cassette subfamily C member 8)
- IQGAP1 (IQ motif containing GTPase activating protein 1)
- CACNA1I (calcium voltage-gated channel subunit alpha1 I)
- OR10J1 (olfactory receptor family 10 subfamily J member 1)
- DYNC1LI2 (dynein cytoplasmic 1 light intermediate chain 2)
- DDX28 (DEAD-box helicase 28)
- TJAP1 (tight junction associated protein 1)
- NR0B2 (nuclear receptor subfamily 0 group B member 2)
- HUS1 (HUS1 checkpoint clamp component)
- DSP (desmoplakin)
- NRG1 (neuregulin 1)
- NSUN6 (NOP2/Sun RNA methyltransferase 6)
- CTAG2 (cancer/testis antigen 2)

Down-regulated or lower (41):
- SSTR3 (somatostatin receptor 3)
- ZNF91 (zinc finger protein 91)
- GOLPH3L (golgi phosphoprotein 3 like)
- ZNF821 (zinc finger protein 821)
- ASAP3 (ArfGAP with SH3 domain, ankyrin repeat and PH domain 3)
- CAPN6 (calpain 6)
- EPB41L2 (erythrocyte membrane protein band 4.1 like 2)
- ETS2 (ETS proto-oncogene 2, transcription factor)
- FPGS (folylpolyglutamate synthase)
- NCK2 (NCK adaptor protein 2)
- USP22 (ubiquitin specific peptidase 22)
- ERG (ETS transcription factor ERG)
- TNFRSF4 (TNF receptor superfamily member 4)
- ZNHIT2 (zinc finger HIT-type containing 2)
- ZNF862 (zinc finger protein 862)
- APRT (adenine phosphoribosyltransferase)
- GOLGB1 (golgin B1)
- CCDC40 (coiled-coil domain 40 molecular ruler complex subunit)
- DSG2 (desmoglein 2)
- ERAP1 (endoplasmic reticulum aminopeptidase 1)
- GGA2 (golgi associated, gamma adaptin ear containing, ARF binding protein 2)
- ZNF783 (zinc finger protein 783)
- NMT1 (N-myristoyltransferase 1)
- DDX10 (DEAD-box helicase 10)
- ZNF787 (zinc finger protein 787)
- CRTAP (cartilage associated protein)
- FBXO38 (F-box protein 38)
- AKAP9 (A-kinase anchoring protein 9)
- AKR1C1 (aldo-keto reductase family 1 member C1)
- ATP8B2 (ATPase phospholipid transporting 8B2)
- ARID1A (AT-rich interaction domain 1A)
- ZNHIT6 (zinc finger HIT-type containing 6)
- GPR153 (G protein-coupled receptor 153)
- CYLD (CYLD lysine 63 deubiquitinase)
- ZNHIT3 (zinc finger HIT-type containing 3)
- PIK3R3 (phosphoinositide-3-kinase regulatory subunit 3)
- ZNF83 (zinc finger protein 83)
- PLXNA1 (plexin A1)
- ZNF79 (zinc finger protein 79)
- ARTN (artemin)
- TFDP1 (transcription factor Dp-1)
